Alpha-Tocopherol
Homo sapiens, Enrichr library LINCS L1000 Chem Pert Consensus Sigs

Set type: genes differentially expressed after treatment with a drug or compound
Resource: https://maayanlab.cloud/sigcom-lincs/#/Download

Up-regulated or higher (248):
ABCA1, ABCD3, ACKR3, AIM2, AK4, AKR1C1, AKR1C2, ALDH1A3, ALDH3B2, ALOX5AP, ANXA3, AOC1, ARL4A, ARMC8, ASAP2, ASCL1, ASPA, ASPM, ASS1, ASXL2, AURKA, AURKB, BEX1, BHMT, BST2,
BTBD3, BUB1, C1QA, C1QB, C1S, CA12, CARMIL1, CBX3, CCNA2, CCND1, CD93, CDA, CDC20, CDCA3, CDH2, CDHR1, CDK1, CDK6, CEACAM1, CFH, CHD7, CHMP3, CHST2, CP, CRK,
CSE1L, CTSH, CTSZ, CX3CR1, CXCL10, CXCL14, CXCL9, DARS2, DBF4, DCHS1, DCLK1, DCUN1D4, DDX3Y, DEPDC1, DKK1, DLGAP5, DPYD, DUOX2, EIF1AY, EIF4G1, ELAVL1, EPB41L4B, ERBB2, EXOC5, FABP1,
FAM216A, FBLN1, FCGBP, FERMT2, FKBP9, FRZB, FUT8, FZD2, G3BP2, GALNT6, GAP43, GBP1, GNA13, GPX2, GTF2I, GTPBP8, HLTF, HMGB2, HNMT, HNRNPD, HPGD, HSD11B2, HSD17B2, ID3, IFI44L,
IFITM2, IFITM3, IFRD2, INAVA, ITGA6, ITPRID2, JADE1, JADE2, KCNK1, KDM5D, KIF14, KIF1A, KIF20A, KYNU, LAMA4, LAMB1, LAMC1, LANCL2, LAP3, LASP1, LBP, LCN2, LMAN1, LOX, LPAR6,
LPP, MAB21L2, MAMLD1, MAP1B, MAPK6, MARCKS, MATN2, MDFIC, MECOM, MED1, MEIS2, MGAM, MGLL, MGP, MMP9, MRPS16, MSRB2, MT1F, MT1G, MT1H, MT1HL1, MUC1, MX2, MXRA5, MYOF,
NAV3, NDC80, NDUFS2, NELL2, NKG7, NPM3, NR2F1, NR2F6, NRCAM, NREP, NUP62, NXF3, OLFM1, OXA1L, PADI2, PBX1, PCK2, PCP4, PDGFC, PFN2, PIMREG, PLAC8, PLK1, PLOD2, PODXL,
POSTN, POU2AF1, PRC1, PRPH, PSMB5, PSRC1, PTBP2, PTGIS, PTPRC, PTTG1, PVALB, QPRT, RARRES2, RBP1, RFX7, RHOBTB1, RHOBTB3, ROBO1, RPS4Y1, S100A2, SAMSN1, SCD, SCGB2A2, SCNN1A, SELENBP1,
SENP6, SETBP1, SLC2A10, SLC35G2, SLC7A11, SLCO1B3, SLIT2, SMAD3, SNX7, SORD, SPAG5, SPATS2L, SPINT2, SPOCK2, SST, ST6GAL1, STAM, STEAP3, STOM, SUCLG2, SULT1A1, SULT1A2, TBC1D9, TBL1X, TESC,
TFF1, TFF3, TFPI, TGFB3, TGIF2, TMEM176A, TMEM176B, TNFSF10, TP53I3, TPBG, TRIM44, TSEN2, TSPAN4, UBE2E3, UGCG, UPB1, UQCRFS1, WWTR1, XPOT, ZC3HAV1, ZHX2, ZIC1, ZMYND8

Down-regulated or lower (247):
ABHD17A, ACTA1, ACVR1, ADAMTS1, ADM, ADO, ALDH5A1, ANPEP, AQP1, AQP3, AREG, ATF3, ATG101, ATP6V1D, ATP6V1E1, BCL2A1, BEX4, BLNK, BTG2, BZW2, C5AR1, CALM3, CARHSP1, CASP7, CCL18,
CD52, CD55, CD74, CD9, CD99, CDKN1A, CEP57, CHN1, CHORDC1, CIAO3, CLDN4, CLEC3B, CLU, COL6A2, CPA3, CPB1, CPM, CRYM, CST3, CST6, CSTA, CTSA, CTSV, CYB5A, DDIT3,
DDIT4, DEPP1, DGKZ, DLK1, DNAJA3, DNAJB1, DNTT, DPP4, DSG3, DUSP1, DUSP2, DUSP5, DYNLT3, ECM1, EFNB2, EIF3L, EMP1, FASN, FBXO11, FGFR3, FHL1, FILIP1L, FKBP11, FN1, FOSL2,
FUCA1, GABARAPL1, GABRP, GADD45A, GADD45B, GDF15, GJA1, GLA, GNA15, GPC4, GRB7, GREM1, GRIA2, HBB, HBD, HECA, HERPUD1, HGS, HILPDA, HLA-A, HLA-B, HLA-DRB1, HMOX1, HOPX, HS3ST2,
HSPA1A, HSPA2, HSPA6, HTATIP2, IER5, IFI6, IGLL1, IL20RA, IRF6, IRF7, IRS2, JAG1, JUN, JUNB, KCTD5, KIAA0753, KIAA0930, KLHL21, KLHL41, LDHB, LGR5, LRIG1, MAD1L1, MAFB, MAGEB2,
MAP1LC3B, MAP7, MAP7D1, MB, MBOAT7, MCOLN1, MED15, MERTK, MFSD6, MICALL1, MICB, MKNK1, MMP1, MN1, MPO, MSLN, MXRA7, MYB, MYBPC1, MYH2, NEU1, NLRP2, NOTCH2NLA, NPY, NR0B1,
NRGN, OPN3, OSER1, P4HB, PACSIN3, PBXIP1, PCSK1, PDE4DIP, PDGFRL, PER1, PEX7, PFDN5, PI4KA, PIEZO1, PIK3CA, PKP1, PLD3, PMAIP1, PMM2, PPBP, PPL, PPP1R15A, PSAP, PTGS2, PTP4A1,
QDPR, QPCT, RAB11FIP1, RAB40B, RAD23B, RALGDS, RAMP1, RFNG, RGS2, RHOB, RNASE1, RPS5, SC5D, SCGB1A1, SDC4, SERINC5, SERPINB2, SERPINE2, SESN1, SFTPA2, SFTPB, SFTPC, SGK1, SH3BGRL, SHB,
SIK1, SLC1A1, SLC27A3, SLC31A2, SLC38A2, SLC48A1, SMC1A, SPARC, SPINK2, SPRR3, STC2, TAGLN2, TBX3, TCAP, TCEAL9, TFAP2C, TMEM158, TMPRSS2, TNFAIP3, TNK2, TNNC2, TPSAB1, TPSB2, TPST2, TRIM2,
TRIM38, TSC2, TSPAN13, TUBB2A, TUBB4A, TUFT1, TXNDC9, UBB, UBXN6, UPP1, VPS72, WBP2, WDR45B, XPNPEP1, YPEL5, ZDHHC11, ZNF12, ZNF185, ZNF264, ZNF468, ZNF750, ZSCAN18
